Pexidartinib (hydrochloride)_HepG2/C3A
Homo sapiens, Harmonizome dataset Tahoe Therapeutics Tahoe 100M Perturbation Atlas

Pexidartinib (hydrochloride) perturbation in HepG2/C3A cell line (Tahoe Therapeutics)

Set type: drug perturbation
Association: gene-drug perturbation associations by differential expression of gene following drug perturbation
Measurement: gene expression by RNA-seq

Increased expression (100):
IGF2, SERPINE1, FN1, APOB, ITGA2, PLCB1, SPTBN1, ERRFI1, EEF2, IGFBP1, FNDC3B, DCBLD2, TF, MAML2, ITGB1, MAP4K4, MRTFA, FAT1, SAMD4A, RALGAPA2, NRIP1, NKD1, ARHGAP9, C3, SLC38A2,
AFDN, RPS12, JAG1, MAGI2, AHR, FBF1, EHBP1, LRRTM4, TNS1, ELL2, PRAG1, LRMDA, GPAM, ROBO1, ABCA1, ABTB3, PEG10, TGFBR2, MDM2, SESTD1, LCOR, DLC1, GPC6, CRLS1, NFAT5,
WDFY2, MALRD1, PTPN12, SORL1, FRK, ATP1A4, SPATS2L, FLNB, SLC6A14, KIF5B, ATXN1, SNTB1, NFE2L1, PTPRM, CFB, KDM7A, RASGRF2, YAP1, TNFAIP3, HLF, PCBP1, ZMIZ1, CAPZB, WNK1, ARL5B,
MTSS1, ITPR3, FOXO1, SLC35F5, RRAS2, NEDD4L, DOCK4, CCL20, ASXL1, NHSL1, JMJD1C, MYH9, FILIP1L, XRN2, IQSEC1, ZEB1, EPS8, ICAM1, MBNL3, ARHGEF12, SET, GMDS, WDR43, PHYHIPL, SPOPL

Decreased expression (100):
GAPDH, TPT1, APOA2, HSP90B1, RPS6, HSPA5, ENO1, FTL, P4HA1, TM4SF1, RPS24, H1-0, RPLP1, MT2A, RPL11, TIMP1, STAU1, RPS8, AKAP12, RPLP0, RPL12, SDC4, HSP90AA1, UBC, TMSB10,
HSP90AB1, RPS27A, AHNAK, WDR45B, KDM3A, RPL34, AMBP, ARID4B, RPS19, SERPINA3, RPS21, SOD2, MARCKS, CP, RPS29, AHSG, RPS14, APOE, ERO1A, RPS10, GCC2, PERP, TAX1BP1, RPL35A, LOC112694756,
PNRC1, RPL19, PTMA, RPS5, IRF2BP2, GPC3, RPS23, RPS13, RRBP1, APOA1, PABPC1, VDAC1, TPM4, S100A9, PLOD2, RPL32, BPTF, RPS11, RPLP2, PDIA3, RPS16, CANX, EIF4G3, PKM, PPIG,
NDRG1, KRT18, NPEPPS, RPL28, ESF1, MAP1LC3B, S100A10, INSIG2, NAMPT, HDLBP, ANKRD1, RPL8, P4HB, KMT2E, B2M, PTK2, IER3, ZMYND8, GNAS, LDHA, YBX1, RPS25, PIK3C2A, RPL38, NBEAL1
